Organism: Homo sapiens
Source: Harmonizome dataset Carcinogenome Chemical Perturbation Carcinogenicity Signatures
Set type: small molecule perturbation
Association: gene-small molecule perturbation associations by differential expression of gene following small molecule perturbation
Measurement: gene expression by L1000 assay

Increased expression (18):
MLLT11, CSK, CHN1, CYCS, RRS1, MINDY1, CIAO3, DHX29, MNAT1, INPP4B, CHMP6, PPARG, GATA3, HDGFL3, MAPKAPK5, SOCS2, NSDHL, CBR3

Decreased expression (29):
- MAPK13 (mitogen-activated protein kinase 13)
- HSD17B11 (hydroxysteroid 17-beta dehydrogenase 11)
- CDC20 (cell division cycle 20)
- TARBP1 (tRNA guanosine 2 -O-methyltransferase TARBP1)
- DSG2 (desmoglein 2)
- VAT1 (vesicle amine transport 1)
- OXA1L (OXA1L mitochondrial inner membrane insertase)
- GOLT1B (golgi transport 1B)
- ST6GALNAC2 (ST6 N-acetylgalactosaminide alpha-2,6-sialyltransferase 2)
- IARS2 (isoleucyl-tRNA synthetase 2, mitochondrial)
- ZNF586 (zinc finger protein 586)
- RNF167 (ring finger protein 167)
- LDHD (lactate dehydrogenase D)
- EIF5 (eukaryotic translation initiation factor 5)
- GNAS (GNAS complex locus)
- COG2 (component of oligomeric golgi complex 2)
- YME1L1 (YME1 like 1 ATPase)
- TNFRSF21 (TNF receptor superfamily member 21)
- EGF (epidermal growth factor)
- CNDP2 (carnosine dipeptidase 2)
- PSRC1 (proline and serine rich coiled-coil 1)
- PEG10 (paternally expressed 10)
- SLC35F2 (solute carrier family 35 member F2)
- CCNB2 (cyclin B2)
- PCNA (proliferating cell nuclear antigen)
- WASHC4 (WASH complex subunit 4)
- FBXL12 (F-box and leucine rich repeat protein 12)
- GNA11 (G protein subunit alpha 11)
- VWA1 (von Willebrand factor A domain containing 1)

Gene set: CRCGN012_HEPG2_24H:P10
n-(1-naphthyl)ethylenediamine.2hcl 5.0 um perturbation at 24 h in HEPG2 (Carcinogenome)
